Organism: Homo sapiens
Source: Enrichr library LINCS L1000 Chem Pert
Set type: genes differentially expressed after treatment with a drug or compound
Resource: https://clue.io/

Up-regulated or higher (8):
- APOE (apolipoprotein E)
- BTBD7 (BTB domain containing 7)
- CD6 (CD6 molecule)
- HACD3 (3-hydroxyacyl-CoA dehydratase 3)
- ITGB5 (integrin subunit beta 5)
- KPLCE (KPRP N-terminal and LCE C-terminal like protein)
- PSMC6 (proteasome 26S subunit, ATPase 6)
- ZSCAN12 (zinc finger and SCAN domain containing 12)

Down-regulated or lower (11):
- LOX (lysyl oxidase)
- KATNA1 (katanin catalytic subunit A1)
- NSUN5P1 (NSUN5 pseudogene 1)
- TBC1D1 (TBC1 domain family member 1)
- OR7C1 (olfactory receptor family 7 subfamily C member 1)
- IL16 (interleukin 16)
- NALF1 (NALCN channel auxiliary factor 1)
- DTNA (dystrobrevin alpha)
- NPM1 (nucleophosmin 1)
- HAVCR1 (hepatitis A virus cellular receptor 1)
- L1CAM (L1 cell adhesion molecule)

Gene list: CPC001 VCAP 24H-pd 169316-10.0
